Organism: Mus musculus
Source: Enrichr library Gene Perturbations from GEO
Set type: genes differentially expressed after knockdown, knockout, mutation or overexpression of the named gene
Resource: http://www.ncbi.nlm.nih.gov/geo/

Up-regulated or higher (394):
Aadac, Aamp, Acaa2, Acly, Acy3, Adh5, Adrm1, Agt, AI506816, Akr1a1, Akr1c13, Akr7a5, Alad, Aldh7a1, Amacr, Ambp, Ang, Apcs, Apoa1, Apoa5, Apoc1, Apoc2, Apoc4, Apof, Apom,
Aqp8, Arf1, Arf5, Asgr1, Atf4, Atf5, Atox1, Atp1a1, Atp5f1c, Atp5f1e, Atp5mj, Atp5mk, Atp5po, Atp6v0b, Atp6v0c, Atp6v1e1, Aup1, Baat, Banf1, BC004004, Bcap31, Bckdha, Bcl3, Bsg, Bud31,
C1qc, C4bp, C8g, Calm1, Calm2, Ccl9, Cd81, Ces1d, Cfl1, Chchd10, Cideb, Cisd1, Clpp, Cnpy2, Coa3, Cope, Cops6, Cox5b, Cox6a1, Cox7a2, Cox7c, Cpt1a, Csad, Cst3, Cstb,
Ctsh, Cxcl1, Cxxc1, Cyb5r3, Cyc1, Cpn1, Cyp1a2, Cyp2a12, Cyp2c38, Cyp2c67, Cyp2d10, Cyp2d12, Cyp2d26, Cyp3a13, Cyp3a16, Cyp4a12b, Cyp8b1, Dbi, Dcn, Ddb1, Ddt, Dhrs1, Dhrs4, Dpm3, Dscaml1,
Dstn, Ech1, Echs1, Eci2, Edf1, Lbp, Eif1, Eif3c, Eif3d, Eif3g, Eif3k, Eif4a3, Elob, Elovl5, Eng, Eno1b, Ephx1, Etfb, Ethe1, F12, F2, F5, Fabp1, Fabp5, Fah,
Fgb, Fgg, Fkbp2, Foxa3, Fpgs, Fth1, Fxyd1, Gabarap, Gabarapl1, Gapdh, Rgs16, Ghitm, Gjb1, Gjb2, Glmp, Glo1, Gm10221, Gm3724, Gm6570, Gnb2, Gne, Gpd1, Gps1, Grcc10, Grhpr,
Gsk3a, Gstk1, Gstm1, Gstm3, Gsto1, Gstp1, Gtf2b, H1f0, H2-K2, H6pd, Hadh, Hadhb, Hamp, Hdgf, Hebp1, Herpud1, Hgfac, Higd2a, Hint1, Hk1, Hmgcl, Hmgcs2, Hmgn1, Hp, Hpn,
Hsd11b1, Hsd17b11, Hsd17b12, Hsd17b4, Hsd3b5, Hsd3b7, Dap, Ifi27, Ifi35, Ifitm3, Igfbp1, Igfbp2, Iigp1, Itgb1, Itih3, Bri3, Jtb, Jund, Kdelr1, Krt8, Lamp1, Lcat, Ldha, Lgals3bp, Lgals9,
Lifr, Lipc, LOC67527, Lonp2, Lrg1, Ly6e, Map1lc3b, Mbl1, Mbl2, Mdh2, Mettl26, Mir686, Mlf2, Mlycd, Mrpl38, Mrpl52, Mrps12, Mrps17, Mrps24, Msrb1, Mt1, Mt2, Mtch2, Myl12b, Nav2,
Naxe, Ncbp2as2, Ndufa11, Ndufa13, Ndufa5, Ndufa7, Ndufa8, Ndufa9, Ndufb11, Ndufb2, Ndufb5, Ndufb6, Ndufb7, Ndufb8, Ndufb9, Ndufc1, Ndufs2, Ndufs3, Ndufs5, Ndufs6, Ndufv1, Nnt, Nop10, Oaz1-ps, Orm2,
Otc, Park7, Pcbp2, Pcyt2, Pemt, Pex11a, Plin2, Plpp3, Pnp, Pnrc2, Ppdpf, Ppia, Prdx1, Prdx3, Prdx5, Prkcsh, Proc, Prodh2, Prr13, Psma2, Psma4, Psma6, Psmb2, Psmb3, Psmb7,
Psmc2, Psmd4, Puf60, Rab9, Rabac1, Rack1, Ran, Rarres2, Rbpms, Rcl1, Rdh7, Retsat, Rnaseh2c, Rnasek, Rnf167, Rnf5, Romo1, Rpl10, Rpl13, Rpl18, Rpl19, Rpl22l1, Rpl27a-ps4, Rpl28, Rpl3,
Rpl34, Rpl36, Rpl37, Rpl37a, Rpl41, Rpl5, Rpl6, Rpl7a, Rpl8, Rplp0, Rplp1, Rps10, Rps15a, Rps16-ps2, Rps18-ps6, Rps23, Rps26, Rps27rt, Rps28, Rps3, Rps6, Rps7, Saraf, Sbds, Scarb1,
Scarb2, Sdhb, Sdhc, Sdhd, Sec61b, Sec61g, Selenof, Sem1, Serpina10, Serpina12, Serpina3m, Serpina3n, Serpinc1, Serpind1, Serpinf2, Serping1, Spp1, Sigmar1, Slc22a28, Slc25a1, Slc25a20, Slc25a25, Slc25a47, Slc66a2, Slc6a13,
Smdt1, Snrpd2, Sqstm1, Stard10, Stbd1, Stmp1, Stoml2, Sun2, Taf10, Tdo2, Timm13, Tle5, Tmem205, Tmem223, Tmem97, Tpi1, Tpp1, Trp53inp2, Tspo, Tst, Ttr, Tuba1b, Tuba1c, Txn1, Tymp,
Ubb, Ube2r2, Ubl5, Ubxn1, Ugt2b5, Unc50, Uqcr10, Uqcr11, Uqcrc1, Uqcrh, Uqcrq, Vkorc1, Vnn1, Vps28, Vtn, Ybx1, Yipf3, Ypel3, Zfand6

Down-regulated or lower (206):
Aass, Abcd3, Acadm, Acsl1, Actg1, Ahcy, Ahsg, Akr1c6, Alas1, Alb, Aldh1a1, Aldh2, Aldob, Amy2a4, Amy2a5, Apoa2, Apob, Apoe, Apoh, Por, Arg1, Tat, Atp5f1a, Azin1, B2m,
Bhlhe40, Bhmt, Bhmt2, C3, Ca3, Cd164, Cd74, Cdo1, Ceacam1, Cebpa, Cel, Cela1, Cela2a, Ces1c, Ces3a, Cfh, Cfhr1, Cfhr2, Cfi, Chordc1, Clps, Cnn3, Cps1, Creld2, Scp2,
Ctrb1, Cyb5a, Cyb5b, Cyp26a1, Cyp2a5, Cyp2c50, Cyp2e1, Cyp3a11, Cyp7a1, Cyp7b1, Ddc, Dmgdh, Dnaaf10, Dnaja1, Eef1a1, Eef2, Egr1, Elovl2, Errfi1, Fbp1, Fga, Fkbp4, Fmo1, Fmo5, Foxa2,
Gaa, Gc, Glud1, GM19491, Gng5, Gnmt, Gsta3, Gtpbp4, H2-Q10, H2-T18, Hba-a1, Hba-a2, Hbb-b1, Hbb-b2, Hc, Hgd, Hgs, Hnf4a, Hpx, Hsp90aa1, Hsp90ab1, Hsp90b1, Hspa5, Hspa8, Hspd1,
Hsph1, Igfbp4, Inmt, Itih2, Krt36, Lamp2, Ldlr, Lep, LOC100048884, LOC674800, Lpin1, Ly6c1, Manf, Mapk14, Med27, Mgst1, Mknk2, Msmo1, Mag, Mug1, Mug2, Mug3-ps, Mup3, Mup4, Mup5,
Mup7, Nnmt, Noct, Nomo1, Nrep, Hrg, Oat, Onecut1, Orm1, Pah, Pck1, Pdia3, Phlda1, Pigr, Plg, Plk3, Polr2a, Rbp4, Prdx6, Prss2, Prss3b, Psd, Ptp4a1, Pzp2, Qdpr,
Rbfox2, Reep6, Reg1, Retreg2, Rgn, Rnase4, Rnf10, Rpl7, Rps2, Rsrp1, Saa4, Sardh, Scd1, Serp1, Serpina1a, Serpina1b, Serpina1c, Serpina1e, Sidt2, Slc25a15, Mup1, Slc26a1, Slc27a2, Slc37a4, Slc38a4,
Slc7a2, Snrpb, Socs2, Sod1, Sprr1b, Sprr2e, Sprr2g, Sprr2i, Sprr2j-ps, Sqle, Ssr3, Tfr2, Thrsp, Tln1, Tmed7, Tob1, Tradd, Tram1, Try10, Try5, Twist2, Txndc5, Ugt1a10, Ugt2b34, Uox,
Upp2, Xbp1, Xlr3b, Ywhag, Zfp94, Zg16

Set: Ifng KO mouse GSE369 sample 1470
Study: GSE369
